Organism: Mus musculus
Source: Enrichr library TF Perturbations Followed by Expression
Set type: genes differentially expressed after knockdown, knockout, mutation or overexpression of the named gene
Resource: http://www.ncbi.nlm.nih.gov/geo/

Up-regulated or higher (255):
Loricrin, Abcg1, Acod1, Adam8, Adamts15, Adamts4, Adamts6, Adgrf1, Adss1, Aebp1, Ahdc1, Aldh1a3, Alpl, Anpep, Aqp3, Aqp5, Areg, Arg1, Arhgdib, Arl6ip5, Asprv1, Atn1, Atp10b, Atp1b2, Bach1,
Batf2, Bcat1, Bst1, C2, C3, C3ar1, C4b, C6, Calhm6, Casp14, Cavin4, Cblb, Ccl19, Ccl24, Ccl3, Ccl5, Ccl8, Ccr3, Ccr7, Cd274, Cd5l, Cd74, Cd8b1, Cdc42bpg, Celf3,
Cemip, Chrdl2, Chst12, Ciita, Clec10a, Clec1b, Clec4d, Cma1, Cnfn, Col1a1, Cox6a2, Cpa3, Cpxm1, Crct1, Creb5, CSF2RBP1, Cst7, Cxcl1, Cxcl10, Cxcl5, Cxcl9, Cxcr3, Cyp26b1, Cysrt1, Dapl1,
Ddx23, Deup1, Dhh, Dio2, Dnah2, Dnase1l3, Egr1, Egr2, Ehd3, Lbp, Ephb6, Ephx3, Eya1, F10, Fabp6, Fam171a2, Fgd3, Fn1, Foxc1, Fscn1, Fxyd4, Gapt, Gata3, Gbp2, Gbp3,
Gbp4, Gbp5, Gbp6, Gbp7, Gfod1, Gjd3, Glis1, Gpnmb, Grifin, Grn, Gzma, Gzmb, Has1, Hcar2, Hk3, Hoxd10, Hoxd11, Hoxd13, Hp, Icam1, Ido1, Ifi44, Ifng, Igfbp4, Igfbp5,
Igsf6, Il11, Il12b, Il12rb1, Il13ra2, Il18bp, Il1b, Il2rg, Il6, Inhba, Inhbb, Kcnj16, Kcnq3, Krt10, Krt14, Krt15, Krt4, Krt5, Krt6b, Krt71, Krt78, Krtap6-1, Krtap8-1, Lag3, Laptm5,
Lars2, Lce3c, Lcn2, Lgals7, Lgi2, LILRB1, Lrg1, Lrrc25, Ltf, Lypd3, Mafb, Marco, Mb, Mchr1, Micall1, Midn, Mmp3, Ms4a10, Mtss2, Myh4, Myh8, Napsa, Nfe2, Nfil3, Nfkbie,
Arc, Nos2, Nr1i3, Osr1, Padi4, Pag1, Pdcd1, Pdcd1lg2, Pgam2, Phyhip, Pi16, Pigt, Pitx1, Plec, Plpp3, Pltp, Ppbp, Psapl1, Psmb8, Psmb9, Rab36, Rasl11a, Rgma, RNA28S5, Rspo3,
Rtp4, S100a8, S100a9, S100g, Sbsn, Sec14l4, Selp, Sema7a, Sfrp2, Slamf8, Slc15a3, Slc28a3, Sln, Slpi, Slurp1, Socs1, Xdh, Sostdc1, Sp110, Sprr1a, Spry4, Ssh1, St8sia5, Stat1, Stra6,
Sult1e1, Svopl, Synpo2l, Sypl2, Syt10, Tap1, Tap2, Tbx21, Tcf7l1, Tgfb1, Tgm1, Tgm5, Timp2, Tnnc2, Tnni2, Tnnt2, Tnnt3, Tnrc18, Trim29, Trim55, Trpv6, Ttyh3, Twist2, Ubash3b, Ubd,
Unc5b, Wfdc12, Zbp1, Zc3h12a, Zmynd15

Down-regulated or lower (186):
Reg3g Ms4a5 Nr1i3 Ercc6l Crhbp Knstrn Dlgap5 Spc25 Fabp2 Slc17a4 Rad54b A4gnt Ccn3 Hsd17b13 Lrat Spag5 Aldob Cdc25c Mastl Ubqln3 Parpbp Pax7 Cdca3 Slc22a1 Dscc1
Ccne2 Slc51a Kif20b Ttk Hsd3b2 Bambi Nusap1 Tex12 Kcne2 Vsig2 Hapln4 Sapcd2 Clhc1 Tbce Rnf32 F2 Aadac Ubash3a Dnai3 Nags Slc3a1 Lgr5 Cthrc1 Aspg Slc25a42
Neil3 Hmmr Prkg2 Kif11 Mep1a Orc1 Cpn1 Cenpu Atf6b Pdgfb Tpd52l1 Myl7 Lrriq3 Cd320 Ska1 Kcnip1 Prlr Kif18a Afm Fzd9 Pbk Sptssb Cdkn3 AQP12A Sult1a1
Acbd7 Sds Slc10a2 Slc12a2 Hes3 Cenpw Ano2 Esco2 Lrr1 Azgp1 Mad2l1 Dmrta1 Dpyd Colec10 Mmp7 Cth Rps6ka6 Ncaph Ddx43 Kiss1 Dctd Aurkc Sntg1 Cdo1 Kcnc1
Brca1 Tmed6 Capsl Gsta3 Tmigd1 Cenpk Hmgcs2 Tk1 Epha6 Slc13a1 Ckap2 Prap1 Tekt1 Pof1b Oaz3 Hells Gata4 Mki67 Efcab11 Nupr1 Rad51ap1 Ccna1 Agr3 Gpr6 Cftr
Aspm Alb Crisp3 Tff2 Kif15 Shcbp1 Abca12 Ctxn3 Spc24 Tas1r3 Kif12 Hkdc1 Adam18 Arhgef39 Syce2 Pkdrej Mia Nox1 Depdc1a Slco1c1 Snhg5 Cldn2 Orc5 Ckap2l Amn
Tdrd12 Ccna2 Chek1 Cenpp Cenpe Fancd2 Ttc21a Otc Pdzd7 Tmem69 Oip5 Polq Ska3 Nme4 Knl1 Aldh1a1 Greb1 Fancb Ambp Mttp Pimreg Nxpe2 Fignl1 Ccnb1 Ankle1
Hsd3b1 Greb1l Plg Nr2e3 Gys2 Abcg2 Tfpi2 Baat Top2a Nts Mis18bp1

Gene list: ATF6B KO MOUSE GSE35651 CREEDSID GENE 2660
Study: GSE35651
